# TIMM8A

Organism: Homo sapiens
Source: CM4AI KOLF21J CRISPRi Gene Perturbation Atlas, Harmonizome

Up-regulated genes (309):
A1CF, ABCA10, ABCB7, ACAN, ACP4, ACTR3C, ADAM18, ADAM8, ADH1A, ADORA3, AGO3, AGTR1, AKNA, AKT2, ALG10B, ANKK1, ANKRD22, ANXA8, AP1G2, APBB1IP, APOL6, ARL5C, ARMC12, ARR3, ASAH2B,
ASB14, ATP5MGL, BBS5, BEAN1, C14orf39, C19orf18, C1orf162, C1QTNF7, C3AR1, C5AR1, C7orf57, CAPN9, CBY3, CCDC152, CCDC157, CCHCR1, CD160, CD274, CD79B, CDC40, CERCAM, CFAP119, CFAP157, CFAP97D2, CHAD,
CHFR, CHIC2, CHRNB3, CIB1, CIMAP1D, CKB, CLCNKB, CORIN, CRB2, CREB1, CRISPLD2, CRYBA1, CTRB1, CYP2F1, CYP2J2, CYSRT1, DBX2, DEFB108B, DGCR6, DHRS7, DNAH8, DRD3, DSC3, DSG3, DTNB,
DYNC2I2, ECM1, EDN1, EDNRB, EFHB, EIF5B, ELAVL4, ENDOD1, ENPP6, ENTPD3, ERAS, ERICH6, ESR1, ETV2, FADS6, FAM171A2, FAM86B2, FBXL17, FBXL3, FBXW5, FIMP1, FOSB, FPR1, FSCN1, FSTL3,
GAB3, GALNT2, GGACT, GJA10, GJA3, GLYAT, GMCL2, GMFG, GOLGA8K, GPRC6A, GRAMD1C, GTF2IRD2B, GUCY1A1, GYPE, GYS2, H3-5, HADHA, HAPLN3, HAPSTR2, HDGFL3, HIGD1C, HMGCS2, HOPX, IAPP, IDI2,
IGF1, IGFL4, IGSF23, IL22RA2, INSYN1, IRX5, ITGAM, ITGB1BP2, ITLN2, JAG2, KCNA1, KCNE1, KCNE3, KCTD1, KIF4B, KLF4, KLHDC1, KLHL35, KMO, LCN2, LDLRAD1, LDLRAD2, LMLN, LMO1, LMOD2,
LRRK1, LURAP1L, LYL1, LYN, LYST, LZTR1, MAFK, MAP3K7CL, MAPK15, MARCHF4, MARCOL, MCM2, MFNG, MICALL2, MIEF2, MLC1, MMP10, MORC1, MROH5, MRPS15, MTPAP, MYL10, NAT2, NDP, NEGR1,
NFAM1, NFU1, NOG, NOX1, NPAP1, NPFF, NPIPA7, NPIPB15, NPR3, NR1I3, NRROS, NSG2, OPTC, OR13H1, OR2A1, OR52E5, OR6B1, OR9H1, OSBPL2, OTUD6B, OVOL1, OXCT2, OXGR1, PAGE4, PCDHA7,
PCDHGA2, PCDHGA9, PDE7B, PDSS1, PGBD4, PHACTR1, PIGZ, PIK3IP1, PKHD1L1, POPDC2, PORCN, PRDM16, PRG4, PSMC2, PTCD2, PTGS2, RAB14, RAB3A, RAPGEFL1, RASSF6, RERGL, RIN3, RORC, RPL11, RPP38,
RPS14, RSL1D1, RSPH4A, SACK1A, SAMD11, SASH1, SAXO4, SCT, SERHL2, SERINC4, SERPINB2, SFRP4, SLC15A5, SLC22A9, SLC25A42, SLC25A45, SLC26A3, SLC35D3, SLC46A2, SLC52A1, SLC5A9, SLC6A1, SMIM17, SMKR1, SMTNL2,
SOST, SOX18, SPAG8, SPATA45, SPMAP2L, SPMIP1, SPPL3, SSU72, STAB1, STAP1, SV2B, SYPL2, TAS2R19, TBX22, TBXA2R, TCAP, TEF, TEX29, TEX46, TEX53, TFAP2A, TIMM29, TLR7, TMEM191C, TMEM225,
TMEM225B, TMEM233, TMEM53, TMIGD2, TMPRSS12, TMX3, TNNI3K, TOP1MT, TOR1AIP2, TOR4A, TRIM46, TSNAXIP1, TSPYL2, TSSK3, TUBA3D, UGT1A8, UNC13C, UNC5D, VSIG1, VSIG10L2, VSX2, VXN, WFDC1, WNT11, ZAR1L,
ZFP36, ZKSCAN7, ZNF324B, ZNF491, ZNF503, ZNF585B, ZNF701, ZNF703, ZNF790
